Dienogest
Homo sapiens, Enrichr library LINCS L1000 Chem Pert Consensus Sigs

Set type: genes differentially expressed after treatment with a drug or compound
Resource: https://maayanlab.cloud/sigcom-lincs/#/Download

Up-regulated or higher (246):
MLPH, TRAPPC3, BTN3A2, CSRP2, G6PD, PRC1, DDX3X, CNTNAP2, TMEM45A, DICER1, PEA15, PSMB9, AHCYL1, FKBP1A, TAP1, PFKL, MAP4K4, PCNA, ITGB4, PRSS21, SIK1, IGF2BP3, PRDX2, HLA-DPA1, LMO4,
GRAMD4, EIF2S3, ST6GALNAC2, PMP22, FLNA, APOL1, PSMB8, CPOX, XPO7, NBPF10, UBA1, TMX4, MAGEA6, KRT16, PDAP1, APOE, SOX9, TNFAIP2, CDC45, COL7A1, PER2, LAPTM4B, DUSP6, FOXO1, LEF1,
LTF, S100A7, AKR1B1, GJA1, SMC1A, AGO3, SFN, NR3C1, PIGB, PFKP, KRT17, MAGEA12, ESF1, NAV2, ZWINT, PI3, RIOX2, C1QA, GANAB, LAMB3, CHN1, CXCL9, PEG10, ALOX5AP, SHC1,
NTRK2, DIO2, FZD10, PDIA3, KRT7, MUC16, PKM, GNA11, MTHFD1, IGSF3, ISG15, GOLGA8A, SNRPB, CDC42EP4, LAMC2, COL4A5, GPD1L, PCDH9, SOD2, MARCKSL1, PDE8B, SORL1, NR4A2, MAGEA1, TGM2,
SMCHD1, TFAP2C, RBM38, SLC2A1, HLA-F, NOP16, MEF2C, MAVS, GYG1, HIRA, NELFB, HLA-C, SCRIB, CD70, TMEM158, MAF, GPM6B, ZNF512B, SLC6A14, RAD23B, TFF3, CHST2, DNAJA3, FXYD3, LYST,
LAMA3, FUS, SELENBP1, ALDH5A1, ITGA3, SERPINA1, MAP3K5, ADARB1, IDO1, MSRB2, PLA2G4A, BTN3A3, CXCL10, SMAD1, TMEM106B, YME1L1, PDLIM4, MYLK, LYPD3, FGL2, ARL4A, MCM2, PGD, PLCB1, FGFR2,
CST3, MCM4, PARP12, SLC4A1, UBE3C, JADE1, CXCL11, LRIG1, RRM2, IRS2, YBX3, LAP3, CDC20, FBXL12, TBC1D4, SLC16A1, IFI27, CD40, PON2, LAMA5, NDRG3, CD14, MKNK2, RANBP1, ADRM1,
ZBED2, PDGFC, HLA-B, U2AF1, GBP1, AR, MAGEA3, SCYL3, BSG, ERAP2, LMNB1, SERPINI1, DMXL2, NUSAP1, DPYD, TCIM, YTHDF1, PUDP, KRT5, GSDME, CD74, IGLL1, S100A2, SCGB2A1, CDCP1,
APOBEC3B, PRKDC, CPE, SEC23B, SCGB1D2, ANXA3, MMP9, SORD, ARNT2, TRIM29, CSE1L, MYLIP, SPG11, PLXND1, APMAP, BST2, RIN2, IGFBP5, RASSF4, TGFBI, HP, CDC25B, KRT6B, CXCL13, ATP6V0E2,
CXCL2, MYO10, PFN2, GABRE, NOP56, CA2, RACGAP1, RRAGD, SLC6A8, CSTA, LIMK2, CSGALNACT1, HLA-G, UBE2G2, XK, PPP1R13B, CADM1, POLG2, KRT6A, MACF1, SMARCA4

Down-regulated or lower (245):
ABHD6, ADA, ADAM8, ADH1B, ADIPOQ, AGTR1, AKR1C3, ALDH2, ANXA13, APOD, AQP1, ARHGAP32, ARL6IP1, ARMCX1, ARTN, ASNSD1, ASPN, ASRGL1, ASS1, ATP10B, ATP1A2, ATP5MG, BEX1, BEX4, BGN,
BPHL, C2CD2, C7, CALB1, CALCRL, CALHM2, CAPZA2, CASP10, CCN2, CCNC, CD52, CEMIP, CGA, CGRRF1, CILP, CLCA1, CLDN10, CLEC2B, CLIC5, COPS2, COQ8A, COX7A1, COX7A2, CPVL, CREM,
CRHBP, CRIP1, CRIPT, CTSD, CTSZ, CX3CR1, CXCL14, CYB5A, CYP1B1, DAB2, DAPK1, DCHS1, DDX3Y, DHDDS, DIPK1A, DNAJB4, DOK5, DUOX2, EAPP, EIF1AY, EIF5A, ELK3, ELOB, EMP1, EPCAM,
ERBB4, EVI2A, F2RL1, FAP, FASTKD1, FBXO11, FKBP11, FPR3, FRG1, FRZB, FST, FUT8, GALNT6, GATA6, GLYAT, GMDS, GNG11, GPX4, GSTO1, HAS2, HAT1, HBB, HMOX1, HS3ST1, HS3ST2,
HSPA1A, IGFBP6, IL1R1, INHBA, IPO13, ISYNA1, ITGA5, ITGAV, ITGBL1, KDM5D, KRT20, L1TD1, LBP, LCN2, LEFTY1, LGALS4, LPAR2, LPXN, LRP2, LST1, LXN, LYN, LYRM4, MAP2K5, MCOLN1,
MDFIC, ME1, METTL5, MGLL, MMP19, MMP3, MUC2, MUC4, MYO1B, MYO6, NAT1, NDUFA3, NDUFB5, NDUFB8, NDUFV2, NFATC1, NFU1, NOX1, NPTX2, NPY1R, NQO2, NSA2, NTS, NUDT11, OLFML3,
OPHN1, PDCD4, PDGFRA, PDZK1, PFDN4, PKP2, PLA2G2A, PLAAT3, PLIN2, PLK1, PNKP, PPARG, PPBP, PPP1R16B, PPP1R1A, PPP3R1, PRDX3, PRKAR2B, PSMC6, PTPRD, PTS, RAB11FIP1, RAB15, RAB8B, RALYL,
RBP4, REX1BD, RGS10, RHBDF1, RPS27L, RPS4Y1, RSL24D1, RWDD1, S100A8, SAR1B, SC5D, SCD5, SEL1L3, SELENOP, SELENOW, SFRP4, SIGIRR, SIRT5, SLC16A4, SLC17A3, SLC1A1, SLC26A2, SLC35A3, SLC3A1, SNAP25,
SNRNP25, SPINK1, SPON1, SPON2, SPP1, SRC, SRPX2, TAF9, TANK, TBC1D12, TBC1D15, TCTN2, TEK, TEX10, TFPI, TFPI2, TGFBR2, THBS2, TIMM9, TIMP3, TIMP4, TM4SF1, TMEFF1, TMEM38B, TMT1A,
TRPM4, TSPAN1, TSPAN13, TTC39A, TUBB2A, TXNDC9, UCHL1, UPK1B, USP9Y, VTCN1, YPEL5, ZC3H15, ZDHHC6, ZNF277, ZNF329, ZNF415, ZNF423, ZNF552, ZNF586, ZNF93
